Organism: Homo sapiens
Source: Enrichr library LINCS L1000 Chem Pert
Set type: genes differentially expressed after treatment with a drug or compound
Resource: https://clue.io/

Up-regulated or higher (109):
ACAA2, ALG12, ANAPC5, ANK1, ARHGAP19, ARHGAP22, ARID4B, ASAP2, ASMTL, ATP6V0E1, ATRAID, C5, CACNA1I, CALU, CAPG, CAPN10, CDC14A, COCH, COPS7B, COPS8, COPZ1, CTRB2, CYBB, CYP1A2, DDX28,
DDX31, DERA, DNAJC6, DTX2, ENDOU, EPS8L2, ERBIN, F3, GRK6, H2BC8, HACL2, HBB, HMGA2, HNRNPA3, HSPA1L, HSPG2, HTR3A, HUS1, ID4, IDH3G, IER3IP1, IFNGR1, IFNW1, IGF1R, IGF2R,
IGFALS, ITGB5, KAT8, KCNA3, KCNJ3, KIF15, KLHL20, LETM1, LGR4, LOC145678, LOX, LST1, LUM, MLNR, MPP3, MRPL24, MVB12B, NOS2, NOVA1, NOX4, NPAS1, NPHS1, NPHS2, NPM1, NPR2,
NPR3, NR3C1, NR3C2, NRXN2, NTRK2, OPRPN, P2RY14, P2RY2, PATJ, PBX1, PLPBP, PMEPA1, POU3F2, PPFIBP2, PPIA, PPP2R5D, PPP6R1, PRAF2, PRPF18, PRR14, PTGDR, PTMA, QKI, RAB3GAP2, RBCK1,
RENBP, SDC1, SIKE1, TBC1D1, TM4SF1, TMPRSS3, UCP3, ULK2, WFDC8

Down-regulated or lower (138):
ABLIM1 ACAT1 ACVRL1 ADAM10 ADCY2 ADGRB1 ADGRG3 AGK ALDOC AMZ2 ANXA11 APOO ARG2 ARHGAP28 ARHGAP32 ARHGAP35 ARIH2 ARPC5 ARRB2 ASMT ATG9A ATP2A3 ATP2C1 ATP6V1D ATXN7L1
AUP1 BABAM2 BAHD1 BBS4 BTC CA12 CA14 CA7 CACYBP CALML5 CAMKK2 CAPRIN1 CARMIL1 CASP3 CCHCR1 CCNT2 CD3G CD4 CD59 CD6 CD7 CD80 CD86 CD8A CEBPE
CELA2B CEP83 CFLAR CHD3 CLCN7 CNOT4 CNPPD1 CNTLN COL8A1 COPB2 CPSF1 CREB3L1 DDX19A DEGS1 DENR DHRS2 DNAI2 DNAJA3 DNAJC4 DPYD EEF1D EID1 ELF5 EML3 ERG28
ESRRA ESS2 ETS2 EVX1 FAM120A FAM163A FAM186A FBRS FBXO11 FBXO9 FBXW7 FFAR3 FGA FGFR1 FGFR2 FLT1 FN1 GAR1 GNG11 GNPDA1 GPD2 GPR161 GRAMD1C GRB10 GYS1
GZMH HADHB HAND2 HCG4 HIKESHI HMG20B HROB HTATSF1 IARS2 INPP1 JADE2 KAT6A KLHL21 MEF2C METRN MNAT1 MYL9 NALF2 NPEPL1 NUP93 NUSAP1 OXA1L PAPPA2 PARP1 PIK3R3
PSMC6 PSMD2 SLC25A14 SMNDC1 SORBS3 STAT5B TBP TMCO1 TMEM230 TMEM97 TSPAN6 USP14 ZNF586

Gene set: CPC009 MCF7 24H-daunorubicin hydrochloride-10.0
